Organism: Homo sapiens
Source: Harmonizome dataset CM4AI KOLF21J CRISPRi Gene Perturbation Atlas
Set type: gene perturbation
Association: gene-gene perturbation associations by differential expression of gene A following perturbation of gene B
Measurement: gene expression by RNA-seq

Increased expression (210):
CYP27B1, SEC14L3, LCNL1, LRRC73, PLB1, LOC124901872, IRX4, SMKR1, ITGBL1, FER1L6, SIX1, MST1, KSR2, TUBB8, GREM1, TNS2, SLC28A3, ST6GALNAC1, PRPH2, IGIP, ART4, LRRC3, CCDC177, SLC38A3, TEKTIP1,
AKR7A3, PNMA6F, FOLR2, CATSPERH, SLC23A3, CTRC, DSG3, WT1, SPINK4, CX3CL1, SCGB3A1, PRR20G, ADRB2, SEC23B, FOXA2, TMEM191B, DRC5, SLC23A1, KCNU1, LGALS2, ATOH1, BFSP2, B3GNT6, TMCO5A, HBZ,
GNG13, LGI3, WNT9B, RLN3, CACNG1, CIMIP2B, GUCY2F, BMP3, SLC9C2, HIC1, SLC6A4, MARCHF2, MOV10L1, PCDHGC4, PCDHGC5, DLK2, MROH5, SYT15, ARL14EPL, MYEOV, ASB9, TRIM31, TCERG1L, PNLIPRP1, LTB4R2,
ZAR1, GIPC3, VCX3B, TLR7, ASB15, RYR3, CPNE8-AS1, CFHR3, RPS21-DT, CATSPERZ, NTRK2, NRN1, SYCP2, H2BC3, MTNR1B, NXPE1, NXPE2, OR7C1, GAPDHS, SIN3A, IRAG2, AMIGO2, CYP26B1, ADGRF5, SLC22A24,
POTEI, CHRM4, C8orf89, LAMP3, RELN, PTPN22, TRPM2, MAP7, CLCNKB, CALHM1, PPP1R14C, CDC20B, GLYATL3, EBLN1, FNDC1, SEBOX, KCNF1, NPHS2, BMX, OR9Q1, ALDH3B2, ZMYND10, MUC16, FBXO40, OCM,
CRYBA1, PRG2, RBP4, ANXA2R, NRSN1, TWIST1, SNAI2, METTL21C, FGF7, MZB1, LHX6, PMCH, NLRP14, CLEC2A, C22orf31, ADAM29, ANXA8, SMIM17, DLX5, IDI2, IL32, RASA4, CCNA1, GBX2, AOC1,
IRX5, EIF3CL, OPRM1, PTPN14, GABRR1, OR2A5, TMIGD3, RPL3L, NEURL1B, KCTD7, SCPEP1, C8orf76, CCNY, TMEM216, PRKCH, ZNF219, EVA1B, LRRC8B, SSH1, SPTSSB, RNF43, BAHD1, KIN, TBC1D13, SYT12,
RNF19A, PLEKHH3, DNAJC7, RUSC1, TENT4A, PLPPR1, NUP160, PRH1-TAS2R14, EDNRB, SRPK1, RETSAT, ATF5, SPRYD4, CRLF3, STK26, ZFP82, TMEM53, SH3GL1, ZNF462, WDR73, NSMCE1, TTC13, SF3B2, EPB41L2, RPL13A,
ATP5ME, KDSR, PM20D2, GEMIN7, AFAP1, UTP11, HDAC10, ALCAM, ATF2, ZNF626

Decreased expression (107):
IRF9 WFDC3 PAQR7 IRF1 LOC124902694 MLIP SNRPE PNMA6A ATXN7L2 CMTM1 ZNF536 MXD1 HMG20B TMEM114 NHSL2 FOXI3 SLA GFY VTI1B GFRA2 MBLAC2 EIF4A2 RTL8B HCN2 PIGN
RBM45 TRIM4 ABR PLSCR1 MARCHF8 EMC9 TGFB3 CA9 HPGD TLE6 TIMM8A PNMA5 GABRA1 GABRA2 REXO2 GLIPR1L2 SCARA5 MTDH CRLF2 LEKR1 CBLN3 ZNF469 SMTNL1 LHX1 ACTR3C
MAP6 ZNF843 PCDHA11 CAGE1 NIPAL4 ZNHIT3 GP1BA C11orf16 CCDC152 RPL6 CERS3 TMEM132E HERC5 WBP2NL PSTPIP1 UPK1B CCDC169 ADAM12 CCDC78 HLA-DMB ADCY4 TICAM1 POLE U2SURP SLC37A1
IARS1 NMNAT3 MEIOB SLC26A7 BLOC1S5 ZMAT3 WRAP53 RDH10 ZNF112 CRTC2 BLVRA STYX TBC1D2B LRCH4 TMEM214 SLC25A48 SCN4A ADCY9 SKA3 DCP1A SPATA24 NIPSNAP1 ARMC10 LOC102723564 SRRM2
VDAC2 NR6A1 BET1L GPS1 TMEM108 WNT2B EID1

Gene set: RTN4R
reticulon 4 receptor. This gene encodes the receptor for reticulon 4, oligodendrocyte myelin glycoprotein and myelin-associated glycoprotein. This receptor mediates axonal growth inhibition and may play a role in regulating axonal regeneration and plasticity in the adult central nervous system. [provided by RefSeq, Jul 2008] (NCBI Entrez Gene Database, 65078)
